Organism: Homo sapiens
Source: Enrichr library LINCS L1000 Chem Pert
Set type: genes differentially expressed after treatment with a drug or compound
Resource: https://clue.io/

Up-regulated or higher (82):
- A2M (alpha-2-macroglobulin)
- A4GALT (alpha 1,4-galactosyltransferase (P1PK blood group))
- ABI2 (abl interactor 2)
- ADSL (adenylosuccinate lyase)
- AGPAT1 (1-acylglycerol-3-phosphate O-acyltransferase 1)
- AMOT (angiomotin)
- ANXA2P1 (annexin A2 pseudogene 1)
- ANXA2P2 (annexin A2 pseudogene 2)
- ATP6V1C1 (ATPase H+ transporting V1 subunit C1)
- BACH2 (BACH transcriptional regulator 2)
- BATF (basic leucine zipper ATF-like transcription factor)
- BAX (BCL2 associated X, apoptosis regulator)
- BEX4 (brain expressed X-linked 4)
- BSPRY (B-box and SPRY domain containing)
- CACNA1D (calcium voltage-gated channel subunit alpha1 D)
- CACYBP (calcyclin binding protein)
- CASKIN2 (CASK interacting protein 2)
- CCDC91 (coiled-coil domain containing 91)
- CDC20 (cell division cycle 20)
- CDK2 (cyclin dependent kinase 2)
- CDK4 (cyclin dependent kinase 4)
- CDT1 (chromatin licensing and DNA replication factor 1)
- CFDP1 (chromatin remodeling protein CFDP1)
- CHIC2 (cysteine rich hydrophobic domain 2)
- CHRDL1 (chordin like 1)
- CHRND (cholinergic receptor nicotinic delta subunit)
- CIZ1 (CDKN1A interacting zinc finger protein 1)
- CLCN7 (Cl-/H+ antiporter 7)
- CLDN18 (claudin 18)
- CLEC1B (C-type lectin domain family 1 member B)
- CLPX (caseinolytic mitochondrial matrix peptidase chaperone subunit X)
- CLTA (clathrin light chain A)
- COL1A1 (collagen type I alpha 1 chain)
- CRISP3 (cysteine rich secretory protein 3)
- CRK (CRK proto-oncogene, adaptor protein)
- CSHL1 (chorionic somatomammotropin hormone like 1)
- CYSLTR2 (cysteinyl leukotriene receptor 2)
- DDX18 (DEAD-box helicase 18)
- DEFB1 (defensin beta 1)
- DICER1 (dicer 1, ribonuclease III)
- DLGAP4 (DLG associated protein 4)
- DNAJC9 (DnaJ heat shock protein family (Hsp40) member C9)
- DSG2 (desmoglein 2)
- DSTNP2 (DSTN pseudogene 2)
- DTL (denticleless E3 ubiquitin protein ligase adapter)
- ELL (elongation factor for RNA polymerase II)
- EP400 (E1A binding protein p400)
- EZR (ezrin)
- FBXO42 (F-box protein 42)
- FXYD5 (FXYD domain containing ion transport regulator 5)
- FZD9 (frizzled class receptor 9)
- GMNN (geminin DNA replication inhibitor)
- GNL3L (G protein nucleolar 3 like)
- GUCY1B1 (guanylate cyclase 1 soluble subunit beta 1)
- GUCY1B2 (guanylate cyclase 1 soluble subunit beta 2 (pseudogene))
- GULP1 (GULP PTB domain containing engulfment adaptor 1)
- HUS1 (HUS1 checkpoint clamp component)
- ICOS (inducible T cell costimulator)
- IL17RC (interleukin 17 receptor C)
- IL22RA1 (interleukin 22 receptor subunit alpha 1)
- IPPK (inositol-pentakisphosphate 2-kinase)
- ITGA4 (integrin subunit alpha 4)
- ITGB5 (integrin subunit beta 5)
- ITGB6 (integrin subunit beta 6)
- KDM4B (lysine demethylase 4B)
- KIAA0753 (KIAA0753)
- KLHL27 (kelch like family member 27)
- LMO4 (LIM domain only 4)
- NAXD (NAD(P)HX dehydratase)
- NR0B2 (nuclear receptor subfamily 0 group B member 2)
- NR4A3 (nuclear receptor subfamily 4 group A member 3)
- PLA2G2E (phospholipase A2 group IIE)
- PRKCI (protein kinase C iota)
- PTK2B (protein tyrosine kinase 2 beta)
- RAD23A (RAD23 nucleotide excision repair protein A)
- RPL39L (ribosomal protein L39 like)
- SMC1A (structural maintenance of chromosomes 1A)
- STK10 (serine/threonine kinase 10)
- TAX1BP1 (Tax1 binding protein 1)
- TCF12 (transcription factor 12)
- TRAP1 (TNF receptor associated protein 1)
- XK (X-linked Kx blood group antigen, Kell and VPS13A binding protein)

Down-regulated or lower (59):
- ACTB (actin beta)
- ACTR5 (actin related protein 5)
- ADAM3A (ADAM metallopeptidase domain 3A (pseudogene))
- ADAMTS7 (ADAM metallopeptidase with thrombospondin type 1 motif 7)
- AMD1 (adenosylmethionine decarboxylase 1)
- AP4E1 (adaptor related protein complex 4 subunit epsilon 1)
- APOC4 (apolipoprotein C4)
- ARHGAP26 (Rho GTPase activating protein 26)
- ARHGDIB (Rho GDP dissociation inhibitor beta)
- ASGR2 (asialoglycoprotein receptor 2)
- ASPH (aspartate beta-hydroxylase)
- ATP6V0C (ATPase H+ transporting V0 subunit c)
- BAD (BCL2 associated agonist of cell death)
- C1orf21 (chromosome 1 open reading frame 21)
- CALM1 (calmodulin 1)
- CCND2 (cyclin D2)
- CELF2 (CUGBP Elav-like family member 2)
- CENPS (centromere protein S)
- CES3 (carboxylesterase 3)
- CHD7 (chromodomain helicase DNA binding protein 7)
- CHD8 (chromodomain helicase DNA binding protein 8)
- CLSTN1 (calsyntenin 1)
- COA1 (cytochrome c oxidase assembly factor 1)
- COCH (cochlin)
- DAXX (death domain associated protein)
- DHRS7 (dehydrogenase/reductase 7)
- DUSP3 (dual specificity phosphatase 3)
- ENSA (endosulfine alpha)
- GABRG2 (gamma-aminobutyric acid type A receptor subunit gamma2)
- GABRR2 (gamma-aminobutyric acid type A receptor subunit rho2)
- GRK3 (G protein-coupled receptor kinase 3)
- HLA-DQB1 (major histocompatibility complex, class II, DQ beta 1)
- IGF2R (insulin like growth factor 2 receptor)
- KAT7 (lysine acetyltransferase 7)
- KHDRBS3 (KH RNA binding domain containing, signal transduction associated 3)
- MAPKBP1 (mitogen-activated protein kinase binding protein 1)
- MAU2 (MAU2 sister chromatid cohesion factor)
- MYL9 (myosin light chain 9)
- PNKP (polynucleotide kinase 3'-phosphatase)
- PRY (PTPN13 like Y-linked)
- RETREG2 (reticulophagy regulator family member 2)
- SH3BP5 (SH3 domain binding protein 5)
- STAT5B (signal transducer and activator of transcription 5B)
- TIMM17B (translocase of inner mitochondrial membrane 17B)
- URI1 (URI1 prefoldin like chaperone)
- WASF3 (WASP family member 3)
- ZC2HC1C (zinc finger C2HC-type containing 1C)
- ZNF79 (zinc finger protein 79)
- ZNF839 (zinc finger protein 839)
- ZNF93 (zinc finger protein 93)
- ZNHIT1 (zinc finger HIT-type containing 1)
- ZNHIT2 (zinc finger HIT-type containing 2)
- ZP2 (zona pellucida glycoprotein 2)
- ZPBP (zona pellucida binding protein)
- ZRSR2 (zinc finger CCCH-type, RNA binding motif and serine/arginine rich 2)
- ZSCAN12 (zinc finger and SCAN domain containing 12)
- ZSCAN16 (zinc finger and SCAN domain containing 16)
- ZYX (zyxin)
- ZZEF1 (zinc finger ZZ-type and EF-hand domain containing 1)

Gene set: CPC013 ASC 24H-BRD-K19181733-10.0
